L-701324
Homo sapiens, Enrichr library LINCS L1000 Chem Pert Consensus Sigs

Set type: genes differentially expressed after treatment with a drug or compound
Resource: https://maayanlab.cloud/sigcom-lincs/#/Download

Up-regulated or higher (247):
ABCC1, ABCC4, ACTN1, ADGRE1, ADGRG6, ADI1, AMIGO2, ANXA1, ANXA3, ANXA5, ANXA6, ARL1, ARL6IP5, ASPN, ATF5, ATP6V1D, B2M, BAD, BBOF1, BCL2A1, BCL2L1, BMP4, C2CD2, CAPG, CCDC85B,
CCK, CCKBR, CCN2, CCND2, CCNE2, CCR7, CD14, CDS1, CEMIP, CFLAR, CFP, CHIT1, CKB, CLDN3, CLDN4, CLIC3, CNIH1, COBL, COL10A1, COL5A1, COL5A2, COLEC12, COQ8A, COTL1, CSNK1E,
CST1, CTSB, CX3CR1, DIP2C, DKK1, DLST, DMD, DPT, DPYSL3, DRC9, EAPP, ECHDC2, EGFL6, EIF1AX, ENC1, EPCAM, ERAP2, F2R, F5, FAP, FBP1, FCN1, FDX1, FHL1, FILIP1L,
FKBP10, FN1, FRMD4B, FUCA1, FYB1, FZD6, G0S2, GALNT12, GALNT3, GASK1B, GATA6, GDF15, GLIPR1, GLS, GMPR, GPR171, GPX1, GREB1, GSAP, GUCY1A1, GZMB, HACD1, HACD3, HERC5, HIRA,
HS2ST1, HS3ST1, HSPB7, ICOS, ID4, IFT25, IFT57, IL1RN, IL27RA, IL6ST, ITGA6, ITK, KCNN2, KCTD12, KRT18, LAMC2, LDHB, LEF1, LIMS1, LMO4, LPAR6, LRIG1, LSM5, LST1, LTB,
LTBP3, LY75, LYZ, LZTS3, MAD2L1, MAGEH1, MAPK13, MB, MELK, MICAL2, MLF1, MMP12, MNDA, MOK, MRPL33, MSLN, MSMB, MUC5AC, MX1, MX2, MYBL1, MYBPC1, MYO5C, MYRF, NCF2,
NEK7, NFE2L3, NIPSNAP2, NKX2-1, NMI, NMT2, NOTCH2, NOX4, NRGN, PACSIN3, PCNA, PCP4, PDE8B, PDLIM3, PDLIM5, PHACTR2, PHLDA1, PLBD1, PLEKHB1, PLOD2, PNMA1, PNO1, POLR3K, POSTN, PPBP,
PRAME, PRKCA, PRMT1, PTGIS, QPCT, R3HDM4, RAB11FIP1, RAB4A, RAD23B, RAD51C, RBP1, RDH11, RELB, RGS10, RGS4, RIOX2, RNF11, RPP38, RWDD1, S100A12, SAMHD1, SAT1, SCAND1, SELL, SERPINB9,
SERPINE2, SH3TC1, SLC35A3, SLC44A4, SLC6A14, SMC1A, SMS, SNCA, SPAG16, SPATS2L, SPOCK1, SRC, STATH, STEAP1, STIMATE, STK10, SULF1, SVIL, TACSTD2, TBC1D4, TCF7, TGFB2, TGFBI, THBS4, TJP2,
TLE4, TMEM14B, TMEM243, TMPRSS2, TNFAIP3, TNFRSF9, TNFSF10, TNFSF4, TPD52L1, TREM1, TSPAN31, TSPYL4, TSPYL5, TXNIP, UBE2D1, UBE2S, UXS1, VCAN, WIF1, XPA, ZNF185, ZNHIT6

Down-regulated or lower (247):
ADAMDEC1, ADAT1, ADH1C, AGAP1, AGRN, AGTR1, AKR1B1, AKR1B10, ALDOB, ANGPTL4, ANPEP, AQP8, ASPA, ASS1, ATF3, ATP2A3, AURKB, AZGP1, BHMT2, C4BPA, CA12, CA2, CACNA2D2, CALCA, CALR,
CASP2, CAV1, CBS, CBX5, CCT5, CD22, CD320, CD40, CD74, CD79A, CDO1, CES2, CFB, CHAC1, CHI3L1, CHP2, CHRNA3, CLCA1, CLU, COPG1, CP, CPA3, CRABP1, CRABP2, CRK,
CSRP2, CST7, CTBP1, CTSD, CXCL14, CXCL2, CYB5A, DACH1, DDIT4, DEFB1, DGKD, DHCR24, DIPK1A, DNASE1L3, EEF1A2, EGLN3, EIF1AY, ENAH, ENPEP, FABP1, FASN, FGB, FGG, FGL1, FLRT3,
FST, FTH1, GATM, GCG, GLUL, GNAI1, GPM6B, GPRC5C, GPX3, GUCA2A, HLA-DQA1, HMGB3, HMGCS1, HMGCS2, HMOX1, HOMER3, HSD17B2, HSPB8, HTRA1, IGFBP2, IPO13, ITM2C, ITPRID2, JCHAIN, JUP,
KDM5D, KHDRBS3, KIAA0930, KRT19, KRT5, L1CAM, LAMA3, LBP, LIMCH1, LPAR1, LPCAT1, LPL, LTF, MAB21L1, MAB21L2, MEP1A, MGAM, MGLL, MINK1, MMP10, MSMO1, MTA1, MYO1D, NDRG1, NEFM,
NES, NETO2, NGFR, NNMT, NOTCH3, NR5A2, NRCAM, NUCB1, NVL, OLFM4, OLFML2A, OPHN1, ORC1, ORM1, OSBPL10, OSBPL1A, OXA1L, P2RX5, PAPOLA, PAPSS2, PCDH17, PCK1, PDE2A, PDGFD, PDIA4,
PDLIM1, PDZK1, PEG10, PFKFB3, PIP, PKM, PLEKHM1, PLIN2, PLK2, PLVAP, PNMA2, POLR2A, PPDPF, PRODH, PROM1, PRPF8, PSMD10, PTN, PTPRCAP, QDPR, QPRT, RAPGEF5, RARRES2, RBPMS, REEP1,
RET, RGS3, RGS5, RNASE1, RND3, RNF167, RNF44, RTN2, SCD, SCGB1D2, SCGB2A2, SDC1, SDHA, SEL1L3, SELENOP, SERPINB2, SERPING1, SETBP1, SGCE, SH3BGRL3, SHB, SLC1A1, SLC26A2, SLC26A3, SLC30A1,
SLC38A10, SLC3A1, SLC7A8, SLPI, SNAI2, SPARCL1, SPINK1, STEAP3, STMN2, SUPV3L1, SV2C, SWAP70, SYBU, TBC1D16, TCIM, TENT4A, TENT5A, TMEM176A, TMEM176B, TMEM45A, TNFRSF17, TNFRSF1A, TNKS, TPSAB1, TPSB2,
TRIB2, TRIB3, TSC22D1, TSC22D2, TSPAN13, TSPAN8, TUBA4A, TUBB2B, UBE2J1, UBR7, UGDH, UGT2A3, UGT2B17, UGT2B28, VAT1, VWA5A, WASF1, XBP1, YWHAE, ZG16, ZIC1, ZNF395
